DUOX1
Homo sapiens, Harmonizome dataset LINCS L1000 CMAP CRISPR Knockout Consensus Signatures

dual oxidase 1. The protein encoded by this gene is a glycoprotein and a member of the NADPH oxidase family. The synthesis of thyroid hormone is catalyzed by a protein complex located at the apical membrane of thyroid follicular cells. This complex contains an iodide transporter, thyroperoxidase, and a peroxide generating system that includes proteins encoded by this gene and the similar DUOX2 gene. This protein is known as dual oxidase because it has both a peroxidase homology domain and a gp91phox domain. This protein generates hydrogen peroxide and thereby plays a role in the activity of thyroid peroxidase, lactoperoxidase, and in lactoperoxidase-mediated antimicrobial defense at mucosal surfaces. Two alternatively spliced transcript variants encoding the same protein have been described for this gene. [provided by RefSeq, Jul 2012] (NCBI Entrez Gene Database, 53905)

Link: https://ncbi.nlm.nih.gov/gene/53905
Set type: gene perturbation
Association: gene-gene associations by differential expression of gene A following perturbation of gene B
Measurement: gene expression by L1000 assay

Increased expression (249):
EEF1A2, PRDX2, DNAJA3, STXBP2, ADO, SNAP25, CA2, MATN2, DKK1, LY6E, NIBAN1, OLFM1, NEFH, MYBL1, GSTM3, TENT5A, ZBTB18, SORD, CHAC1, ATAD2, TSPAN13, FBXO11, PSAT1, RPS26, RRS1,
ATP1A2, NHS, LPCAT1, GRB14, MYBPC1, CTSG, NPY1R, PTCH1, HAL, ADGRG2, FBXO5, SHCBP1, ASNS, BEX1, NTS, ELANE, ARPP19, NFATC3, SMC1A, SLC30A1, LSM5, RPS4Y1, PHLDA1, STC2, RTN2,
COL15A1, AGR2, MYL2, MT2A, PTGER3, MYOT, ASAP1, KIF23, FRZB, XPO7, TMSB15A, COCH, SYNM, CALCA, COL4A5, CITED2, FLNA, SLC24A3, TCN1, CKAP2, TPM3, PLP1, GOLGA8A, LGALS3BP, MID1IP1,
COQ8A, UQCR11, TTN, MS4A3, RACGAP1, ZC3HAV1, PLK1, TSPAN7, ANXA3, PTGDS, HS3ST1, SST, COX7B, KLHL41, GAD1, GREB1, HSPB8, KIF18B, ABCC4, CYTL1, ARID4A, JPT1, SOAT1, CRISP3, G0S2,
CST3, AADAC, PPM1H, TNNI1, MAMLD1, DES, ISG15, SGCG, CRISPLD2, ACTN2, TNNT1, RASA4, ACTA1, FABP5, TESC, SCUBE2, GPRC5B, HMGN3, AHSP, AMH, CD96, SEZ6L2, CTSW, CNDP2, NES,
HHEX, NELL2, MXRA5, SLC39A6, MT1G, TRIM9, S100P, OGT, MT1H, CFD, RET, CHN1, KIF18A, MYH2, NCAPD3, MFAP4, PPP3CA, CLU, FBXO21, SLC6A14, PKIA, P4HB, PTH2R, SSR4, CKM,
RDH11, CSRP3, LRP8, ARMCX6, SRSF1, MPHOSPH9, GULP1, MYL1, ASPM, CTNNAL1, TMBIM6, ORC6, SCAF4, ADCY1, MYL11, POLE2, ST3GAL6, PLEKHA5, KLK2, FGF13, LAMP5, AZU1, GGCT, DCLK1, RPL10,
CNOT4, SACS, LYRM2, SUV39H1, UQCR10, TFPI2, BCAT1, ATP2A2, NPTX1, TNNC2, ACKR1, TBL1XR1, CREBZF, WT1, RPL36, TAX1BP1, RBM26, ACAD8, CDKN2C, POLE3, CPOX, PKP4, STK10, MIS12, RAD51AP1,
AGRN, DYSF, BST2, IGFBP5, PFDN4, ZNF185, C7, ARMCX3, ARL6IP1, MT1F, SPC25, VAMP1, SMPX, THSD7A, CBLL1, ATP5ME, RALB, ZNF711, TNNI2, GOLM1, DCTN4, RREB1, H2AZ2, DMTF1, CALCB,
DCLRE1C, GTF2H2B, ANOS1, NRBF2, IGF2BP3, OLFML3, PKD1P1, CCK, PLA1A, IFI27, ALDH9A1, CXCL12, TNS1, ASF1A, CDKN3, APOD, YTHDF3, SORL1, NKG7, KIF20A, EGR2, ITIH5, IFIT1, E2F8

Decreased expression (250):
MAP7, S100A8, HSPB1, FAIM, TNFAIP3, S100A9, INHBA, EMP1, LCN2, SLC5A6, KRT15, BLNK, RNASE6, PTPRD, MFAP5, S100A7, SIK1, LYN, IRF6, CEL, KLF9, TSPO, NEBL, DEPP1, PERP,
GPNMB, DIPK1A, GALNT1, GLIPR1, RNPS1, ADM, MVP, MLF1, DCN, PDGFRA, CTSZ, DUSP1, WDR7, MYO6, EFNB2, CD9, SFRP4, IPO13, CEP70, CCN2, ZBTB38, PELI1, CD14, THBS2, CTSS,
MAGEA3, MYB, AREG, CCN5, MCF2L, KYNU, EFNA1, KRT6A, MAFF, TRIM29, HLA-DQA1, CEMIP, NT5E, HCLS1, TM4SF1, CLDN3, ITGA5, AK1, CAVIN1, ALDH3A2, POU2AF1, BIK, ADAMDEC1, AKR1C2, DAB2,
HTRA1, ATF3, CXCL8, MMP12, RGCC, GPRC5A, NNMT, TMEM158, FPR1, CEBPD, EDN1, SORBS2, CTSB, RGS1, MYO1E, CXCL1, LMNA, MZB1, AGAP1, IL1B, KANK1, IL7, NOTCH1, CTSD, NEDD9,
SWAP70, SOD2, LY96, CHP1, ALDH2, TCF4, TRIP6, ISG20, SERPINI1, NRCAM, CD74, KRT6B, TRPS1, PSMF1, CD300A, CD84, CLEC2B, ZC3H12A, LAMA4, FAM171A1, HPGDS, CHI3L1, SDC2, ST14, ICA1,
PTK2B, DRAM1, MED22, DACH1, PXDC1, SERPINB5, SEMA3C, TNFRSF17, VAV3, UBE2L6, BAX, KCNN4, ENC1, ATP11B, SAT1, RND3, CLDN8, ABLIM1, RARRES1, ATP9A, CXADR, GARS1, FGFBP1, TPPP3, ANGPT1,
MS4A4A, TOX3, COL6A3, FOLR1, FTH1, IKZF1, CERT1, EHD2, ENG, AOC1, H1-2, LAPTM5, CTSK, CD163, CRELD2, MPZL2, ADH1B, SUGCT, ZNF264, NFIL3, ETHE1, IFITM3, PLS3, HSPA2, SLC7A7,
CIAO3, ACKR3, GPX1, AZGP1, PHYH, PLAUR, PLPP3, SLC1A3, AKR1C1, FCGBP, ICAM2, GUCY1A1, TWIST1, GADD45A, ZNF91, SRPX2, KLF4, S100A2, EVI2A, DUSP8, CYBB, RIPK4, CYB5R3, ALDH1A1, LPXN,
LRRC15, PSMD3, GEM, P4HA1, PPIB, COL10A1, LRBA, TNIP1, LIMCH1, ASH2L, ZNF395, GAS6, PCYOX1, SH3TC1, SOSTDC1, TMEM176B, CRK, PCK1, DRC9, SGK1, KLF5, BTF3P11, MMP1, FGFR4, ITGBL1,
FGGY, CYTIP, KRT23, PCCA, MYCL, HDAC9, RUBCNL, AKIRIN1, CEBPA, KRT5, MCOLN1, CCL20, HIVEP2, LAMC2, TMEM176A, IGFBP6, GPX2, EMX2, FOSB, CHST1, BMERB1, ARHGAP22, XYLT1, JUP, CMAHP
